Set: JAK2 knockdown 96h PC3
Species: Homo sapiens
Database: Enrichr library L1000 Kinase and GPCR Perturbations
Set type: genes differentially expressed after knockdown, knockout, mutation or overexpression of the named gene
Resource: https://clue.io/

Up-regulated or higher (300):
APH1B, UNC93A, MCF2, SMG6, AZGP1P1, CNTN2, SEMA4G, LMTK2, TACR3, LINC00588, LBX1, AXIN1, POU3F3, SMAD9, OR7C1, PGP, MTNR1B, FOXE3, PRDM11, SLC49A3, ERICH1, KRT76, PRDM16, PKD2L2, PVR,
TAOK2, GGA3, ATXN3L, TMEM143, GPR25, GPR173, GSTCD, TMEM94, CBX2, NBR2, CCDC33, CHRND, FDPS, LDLR, IGHG1, IFNA10, HMGB1, ULK4, MBL1P, PTPRJ, CHRNE, C10orf95, ATP1B4, SNTB2, LIMK1,
ST8SIA2, OR7E19P, CANT1, CYP2A7P1, CHRNA4, DRD2, MUSK, KRT19P2, DRD4, FGF6, TAS2R4, COQ8B, LAMA1, OXT, ACOT7, HTR1D, MYF6, OR52A1, DGKQ, FNDC8, DOCK9, AMOT, SLC28A3, ARHGEF15, PRRG3,
LY6G6E, PIWIL2, GRAP, ADAM30, GIP, PDE11A, BRF1, SCAND2P, NUDT7, LOC100129648, ADRA1D, PIN1P1, CHAT, KIR2DL4, CCR6, RAPSN, LENEP, ITGB1BP1, SPTB, DISC1, NR5A1, UCP1, EPHA5, SLC36A1, PITX3,
MAGEB4, GALR1, DNAH2, TBL1Y, DRD3, H1-1, ABHD6, COPE, PPARD, FOXL1, C11orf24, HLA-DOA, BAGE, RAI1, CEACAM21, CDKN2A-AS1, SYT12, S1PR2, SPTLC3, RXFP3, RECQL5, VAX2, P2RX6, BPY2, SLC25A6,
MYH15, TACR1, CACNA1I, GRK1, GNAT1, LGI2, BAIAP2L2, TBC1D29P, CDX4, RPS3A, LGALS13, STX3, RPL22, ZP2, LDB3, ARR3, GPR35, CFAP46, CBL, GUCY2F, OR7E24, MAP2K7, AGAP2, TNP2, TREX2,
KCNJ14, CACNA1G, NENF, LRIT1, MAGEC3, MVD, LINC00472, OTOF, H2AC4, IFNA16, KCNE1, ZIC4, IL17A, HCRTR1, MTHFR, HCN4, SLC24A2, FLT3LG, TEC, CFAP74, PVT1, BFSP2, CEACAM3, E2F2, KRTAP5-9,
FER1L4, CABP5, LFNG, AQP2, RGR, GPR75, CDKL5, HEYL, HRH3, GSG1, RPS20, PRDM9, OR10C1, MC3R, NYX, CT62, RBM12B-AS1, ATP5F1B, ERC2-IT1, LOC647070, HNF1A, ZNF221, POLR2J4, GGTLC2, P2RY6,
KRT84, FOXN1, KRT32, ZNF446, SLC35H1, WNT2B, CLDN11, GPR135, SOAT2, MVK, PSORS1C1, SEC14L3, NEUROD4, SHH, RAD17, AGRP, OPRL1, GUCY2D, TBR1, PSG3, QPCTL, KIR3DS1, TBX1, ZNF280B, GALK1,
OSBPL7, VPS33A, FGF8, ZFR2, FZD8, SARDH, KCNJ9, SPDEF, FBXL18, MR1, GNG13, PFKFB4, SPN, KAZALD1, PHLDB1, LRRC23, LRRC37BP1, SPAG11B, TAS2R8, BRD7P3, TEX13B, TAF6L, AP5Z1, DDR1-DT, PPP1R37,
PSG11, CNGB1, HYAL4, NEURL1, AVP, KCNK7, DAB1, CRYGA, MGAT5, CMA1, ZNF174, CCIN, GPX5, TLR4, RIN3, ZNF208, OR1F2P, PPY2P, PRR34, SMOX, TMEM63A, TRMT9B, HNRNPA2B1, POU6F2, ANK1,
CACNB1, MMP24, NEUROG1, CASP2, RGS14, HS3ST3B1, SPACA1, LPAL2, ROBO4, PAX4, TPT1P8, CTNNA3, FGF22, GPS1, MRPL41, ESRRB, POMT2, ADPRH, ZGPAT, ADAM7, CASR, KMT2D, FAM66D, CCZ1, FAIM2

Down-regulated or lower (300):
ZNF696, NCBP1, OCRL, SLC5A12, RIF1, TUBGCP4, KRT38, LAS1L, TMEM121, NUP88, CDC25A, NR2C2, CHD9, CDH9, C8A, SCMH1, PDCD6, CNOT4, ELF2, TMED1, CEP41, HNRNPA3P1, MRC2, EXOSC1, FBXO4,
SALL2, RBM19, C1orf159, KIF1C, ZNF471, VIP, TMEM109, UBE3A, TCP10L, MTSS2, FAM114A2, SLC5A6, AURKC, ZNF225, SYPL1, CPLANE1, ROCK2, NRF1, DUS4L, KCNA2, SLC20A2, TBCE, PURG, EIF1, RAB8A,
BRWD1, ANKMY1, AGK, GPR107, MC1R, SDHB, FCF1, PART1, LMAN1L, ZNF550, SOX2, LOC100130741, AGBL3, ACSL6, ZNF362, CATR1, ZZEF1, PREX2, PKDREJ, TLX1, F13B, GRM8, IGHV5-78, ZBTB44, AP4E1,
ULBP1, RS1, ANP32CP, KDM4C, ADH6, TRD, TMLHE, GLMN, RPS6, NDUFAF5, ABCB11, DSTYK, RAD51C, SMG7, NDUFA5, ABCC9, FABP5, C13ORF41, SLC2A4, GFM1, CCDC82, ADAM22, PPIA, HCG26, CHRNA10,
RPL7A, ZBTB33, POLR1F, ATP6V1D, ID2B, MAML3, ZMYM6, CAMKMT, PGRMC1, ARHGAP11A, IFT54, LRRC8B, HIBCH, NFX1, IL3RA, DCAF13, ISCA1, THNSL1, KNL1, GDNF, KIAA0087, LOC100507619, PBOV1, ZNF473, GRIP2,
GAK, TAF9B, DROSHA, CCL16, WDR62, CRYGB, KIF15, KCNG1, NUP188, PRKG2, TNKS, PARP1, SMIM2, FETUB, CLDN14, SART3, AVPR1A, YTHDC2, ZNF10, TRIP13, PCDHA2, HERC2, CDH8, L3MBTL1, UTP18,
ZNF234, SYNRG, APOF, PRKY, MMP16, URB1, ANKRD36BP2, CDK3, ZBTB7A, KDM8, ZNF224, L2HGDH, BTBD7, CALU, TMEM168, RPL17, DLX2, GCNT4, TRAF3, ZNF493, MAS1, GFRA2, ENTR1, TIGD6, DNAH9,
OR3A2, TAS2R9, THPO, GCDH, APTX, SLC35A1, LOC57399, SYN3, COBLL1, IFT22, PAXBP1, CYRIB, CEP72, QTRT1, NF1, RXRB, MANEA, SNX13, KRT35, SIGLEC8, F11, PDX1, ZCCHC4, CCNT2, FASTKD2,
EFCAB6, HSD17B3, CRHR1, PRDM10, PCDH11X, IBA57, HUNK, ZNF236, MUC8, ALDH7A1, CERNA1, ZNF81, DEF6, TTPA, EWSR1, TNPO2, OPRM1, RBM34, ASMT, POLR3F, DDX28, NOC2L, OR7A10, PRDM13, PPP2R5A,
ANAPC13, BRIX1, PTGER3, RPL12, PSMD5, HIRIP3, MYCN, SLCO1B1, MRPL19, CCDC93, QSER1, SLC18A1, MPHOSPH9, METTL2B, ORC2, LRAT, TRMT13, DR1, CD5L, STAMBPL1, CRH, MDH2, EFCAB11, SDHAP1, OR3A3,
TLL1, ZDHHC6, YIPF6, SMAD4, COX11, NOX3, SLC67A2, HCFC1, KRR1, TMEM209, LOC100294145, PLAA, IQSEC2, KRI1, RASGRF1, ATF7IP2, HOXA2, CFHR5, LATS1, NUP205, TRMT44, P2RY1, TM9SF3, SNHG3, CPLX2,
TNPO3, BTF3P11, CYP3A43, RRN3P1, ZNF8, ZDHHC17, IL5, IFT74, ZNF480, RFPL3S, ERCC6L, LIMS3, RPL18, PUS7, PHF8, GP5, TEX13A, HEATR1, PTBP1, HMMR, RBMY2FP, ATG3, SCLY, EXOSC2, MON2
